CPC016 ASC 24H-gtp 14564-10.0
Homo sapiens, Enrichr library LINCS L1000 Chem Pert

Set type: genes differentially expressed after treatment with a drug or compound
Resource: https://clue.io/

Up-regulated or higher (51):
- AAK1 (AP2 associated kinase 1)
- ABCA1 (ATP binding cassette subfamily A member 1)
- AGO2 (argonaute RISC catalytic component 2)
- AKR7A3 (aldo-keto reductase family 7 member A3)
- AMT (aminomethyltransferase)
- AMZ2 (archaelysin family metallopeptidase 2)
- ARHGAP26 (Rho GTPase activating protein 26)
- ARMH3 (armadillo like helical domain containing 3)
- ATP6V0E1 (ATPase H+ transporting V0 subunit e1)
- BAHD1 (bromo adjacent homology domain containing 1)
- BHMT2 (betaine--homocysteine S-methyltransferase 2)
- BMP2K (BMP2 inducible kinase)
- CASKIN2 (CASK interacting protein 2)
- CBLB (Cbl proto-oncogene B)
- CDC14B (cell division cycle 14B)
- CENPN (centromere protein N)
- CRB1 (crumbs cell polarity complex component 1)
- DDR2 (discoidin domain receptor tyrosine kinase 2)
- DHRS9 (dehydrogenase/reductase 9)
- DICER1 (dicer 1, ribonuclease III)
- DNAH3 (dynein axonemal heavy chain 3)
- DNTTIP2 (deoxynucleotidyltransferase terminal interacting protein 2)
- DPY19L2P2 (DPY19L2 pseudogene 2)
- EIF4B (eukaryotic translation initiation factor 4B)
- ELAVL4 (ELAV like RNA binding protein 4)
- ELOC (elongin C)
- EPB41L3 (erythrocyte membrane protein band 4.1 like 3)
- EVI5 (ecotropic viral integration site 5)
- GNL3L (G protein nucleolar 3 like)
- GRWD1 (glutamate rich WD repeat containing 1)
- GTF2H2B (general transcription factor IIH subunit 2B (pseudogene))
- HLA-DRA (major histocompatibility complex, class II, DR alpha)
- HSPA1A (heat shock protein family A (Hsp70) member 1A)
- ITGA2 (integrin subunit alpha 2)
- KATNA1 (katanin catalytic subunit A1)
- KDSR (3-ketodihydrosphingosine reductase)
- LEPR (leptin receptor)
- LILRB3 (leukocyte immunoglobulin like receptor B3)
- NFIB (nuclear factor I B)
- NMT1 (N-myristoyltransferase 1)
- NOC2L (NOC2 like nucleolar associated transcriptional repressor)
- NR2E3 (nuclear receptor subfamily 2 group E member 3)
- OGT (O-linked N-acetylglucosamine (GlcNAc) transferase)
- PRLH (prolactin releasing hormone)
- PRR5 (proline rich 5)
- PSORS1C2 (psoriasis susceptibility 1 candidate 2)
- RASA1 (RAS p21 protein activator 1)
- RPAP1 (RNA polymerase II associated protein 1)
- SNHG20 (small nucleolar RNA host gene 20)
- ZNF10 (zinc finger protein 10)
- ZNF821 (zinc finger protein 821)

Down-regulated or lower (50):
- TCF12 (transcription factor 12)
- REEP4 (receptor accessory protein 4)
- BAD (BCL2 associated agonist of cell death)
- BEX4 (brain expressed X-linked 4)
- SULT1E1 (sulfotransferase family 1E member 1)
- ARIH1 (ariadne RBR E3 ubiquitin protein ligase 1)
- PTPN21 (protein tyrosine phosphatase non-receptor type 21)
- ALG12 (ALG12 alpha-1,6-mannosyltransferase)
- PPIL2 (peptidylprolyl isomerase like 2)
- RPA1 (replication protein A1)
- ZNF783 (zinc finger protein 783)
- TRAM2 (translocation associated membrane protein 2)
- SPINK2 (serine peptidase inhibitor Kazal type 2)
- LAGE3 (L antigen family member 3)
- ZNHIT2 (zinc finger HIT-type containing 2)
- FZD9 (frizzled class receptor 9)
- ATP2B1 (ATPase plasma membrane Ca2+ transporting 1)
- ACTG1 (actin gamma 1)
- KHDRBS3 (KH RNA binding domain containing, signal transduction associated 3)
- NTRK2 (neurotrophic receptor tyrosine kinase 2)
- CALY (calcyon neuron specific vesicular protein)
- RREB1 (ras responsive element binding protein 1)
- ATP6V0E1 (ATPase H+ transporting V0 subunit e1)
- KLK3 (kallikrein related peptidase 3)
- SERPINB13 (serpin family B member 13)
- CACNB2 (calcium voltage-gated channel auxiliary subunit beta 2)
- GATA3 (GATA binding protein 3)
- PPP1R14B (protein phosphatase 1 regulatory inhibitor subunit 14B)
- KRT31 (keratin 31)
- KAT7 (lysine acetyltransferase 7)
- PKLR (pyruvate kinase L/R)
- FAM149B1 (family with sequence similarity 149 member B1)
- APOOL (apolipoprotein O like)
- STIMATE (STIM activating enhancer)
- NPEPL1 (aminopeptidase like 1)
- TIMM17B (translocase of inner mitochondrial membrane 17B)
- ISYNA1 (inositol-3-phosphate synthase 1)
- RFX5 (regulatory factor X5)
- ADAMTS7 (ADAM metallopeptidase with thrombospondin type 1 motif 7)
- FZR1 (fizzy and cell division cycle 20 related 1)
- AFF1 (ALF transcription elongation factor 1)
- LPGAT1 (lysophosphatidylglycerol acyltransferase 1)
- MYL9 (myosin light chain 9)
- ASIC2 (acid sensing ion channel subunit 2)
- PRY (PTPN13 like Y-linked)
- KLHL26 (kelch like family member 26)
- FOLH1 (folate hydrolase 1)
- DNAH9 (dynein axonemal heavy chain 9)
- HS3ST1 (heparan sulfate-glucosamine 3-sulfotransferase 1)
- PDE4DIP (phosphodiesterase 4D interacting protein)
